Organism: Homo sapiens
Source: Harmonizome dataset Tahoe Therapeutics Tahoe 100M Perturbation Atlas
Set type: drug perturbation
Association: gene-drug perturbation associations by differential expression of gene following drug perturbation
Measurement: gene expression by RNA-seq

Increased expression (100):
- FN1 (fibronectin 1)
- AKAP12 (A-kinase anchoring protein 12)
- DSCAM (DS cell adhesion molecule)
- NDRG1 (N-myc downstream regulated 1)
- ENO1 (enolase 1)
- ARHGAP5 (Rho GTPase activating protein 5)
- VIM (vimentin)
- PTMA (prothymosin alpha)
- NPM1 (nucleophosmin 1)
- RPS3 (ribosomal protein S3)
- SPAG9 (sperm associated antigen 9)
- JMJD1C (jumonji domain containing 1C)
- SPTBN1 (spectrin beta, non-erythrocytic 1)
- PTK2 (protein tyrosine kinase 2)
- ANXA2 (annexin A2)
- UBA6 (ubiquitin like modifier activating enzyme 6)
- IGF2BP2 (insulin like growth factor 2 mRNA binding protein 2)
- LOC102724023 (glutamine amidotransferase class 1 domain containing 3B)
- MDM2 (MDM2 proto-oncogene)
- HSP90AB1 (heat shock protein 90 alpha family class B member 1)
- KMT2E (lysine methyltransferase 2E (inactive))
- HSPA9 (heat shock protein family A (Hsp70) member 9)
- ITGA2 (integrin subunit alpha 2)
- RPS8 (ribosomal protein S8)
- GBE1 (1,4-alpha-glucan branching enzyme 1)
- ARIH1 (ariadne RBR E3 ubiquitin protein ligase 1)
- ITGA6 (integrin subunit alpha 6)
- GAPDH (glyceraldehyde-3-phosphate dehydrogenase)
- RUNX1 (RUNX family transcription factor 1)
- EIF3E (eukaryotic translation initiation factor 3 subunit E)
- HNRNPC (heterogeneous nuclear ribonucleoprotein C)
- GPRC5A (G protein-coupled receptor class C group 5 member A)
- MYO1E (myosin IE)
- SOS1 (SOS Ras/Rac guanine nucleotide exchange factor 1)
- KMT2C (lysine methyltransferase 2C)
- TBL1XR1 (TBL1X/Y related 1)
- TANC2 (tetratricopeptide repeat, ankyrin repeat and coiled-coil containing 2)
- CNOT1 (CCR4-NOT transcription complex subunit 1)
- AGAP1 (ArfGAP with GTPase domain, ankyrin repeat and PH domain 1)
- UBAP2L (ubiquitin associated protein 2 like)
- SQSTM1 (sequestosome 1)
- LDHA (lactate dehydrogenase A)
- AP3B1 (adaptor related protein complex 3 subunit beta 1)
- PRRC2C (proline rich coiled-coil 2C)
- RERE (arginine-glutamic acid dipeptide repeats)
- ASH1L (ASH1 like histone lysine methyltransferase)
- RACK1 (receptor for activated C kinase 1)
- H1-0 (H1.0 linker histone)
- SMAD3 (SMAD family member 3)
- CERT1 (ceramide transporter 1)
- ERC2 (ELKS/RAB6-interacting/CAST family member 2)
- PUM1 (pumilio RNA binding family member 1)
- PGK1 (phosphoglycerate kinase 1)
- CLASP1 (cytoplasmic linker associated protein 1)
- RAB7A (RAB7A, member RAS oncogene family)
- EEF2 (eukaryotic translation elongation factor 2)
- FLNB (filamin B)
- MEF2A (myocyte enhancer factor 2A)
- RSRC2 (arginine and serine rich coiled-coil 2)
- SNX9 (sorting nexin 9)
- COL6A3 (collagen type VI alpha 3 chain)
- FHIP1A (FHF complex subunit HOOK interacting protein 1A)
- PRELID2 (PRELI domain containing 2)
- MACF1 (microtubule actin crosslinking factor 1)
- BNIP3L (BCL2 interacting protein 3 like)
- RBM39 (RNA binding motif protein 39)
- RPL26 (ribosomal protein L26)
- USP34 (ubiquitin specific peptidase 34)
- DNAJC5 (DnaJ heat shock protein family (Hsp40) member C5)
- RPS16 (ribosomal protein S16)
- CDH13 (cadherin 13)
- TRIO (trio Rho guanine nucleotide exchange factor)
- MEST (mesoderm specific transcript)
- RPL12 (ribosomal protein L12)
- VMP1 (vacuole membrane protein 1)
- ZFC3H1 (zinc finger C3H1-type containing)
- MKLN1 (muskelin 1)
- FMNL2 (formin like 2)
- TMSB10 (thymosin beta 10)
- WDR45B (WD repeat domain 45B)
- LIMCH1 (LIM and calponin homology domains 1)
- ZNF292 (zinc finger protein 292)
- RPS12 (ribosomal protein S12)
- LCORL (ligand dependent nuclear receptor corepressor like)
- PPFIBP1 (PPFIB scaffold protein 1)
- ANO6 (anoctamin 6)
- HILPDA (hypoxia inducible lipid droplet associated)
- RPS6 (ribosomal protein S6)
- AKAP9 (A-kinase anchoring protein 9)
- TCF7L2 (transcription factor 7 like 2)
- NIPBL (NIPBL cohesin loading factor)
- TTC3 (tetratricopeptide repeat domain 3)
- ACTN4 (actinin alpha 4)
- RPL11 (ribosomal protein L11)
- EPS8 (EGFR pathway substrate 8, signaling adaptor)
- LPP (LIM domain containing preferred translocation partner in lipoma)
- TP53BP2 (tumor protein p53 binding protein 2)
- ATXN1 (ataxin 1)
- P4HA1 (prolyl 4-hydroxylase subunit alpha 1)
- YAP1 (Yes1 associated transcriptional regulator)

Decreased expression (100):
FTL, ELL2, CNOT2, NCOR1, HSPA5, ZNF608, FNDC3A, NAMPT, ARFGEF2, PEG10, FGFR2, SCD, EXT1, CMSS1, RYBP, BAZ2B, GNB1, ITGB1, HELZ, WSB1, CALM2, UBR5, MARCHF6, CAMTA1, MED13,
HDLBP, ZBTB20, PDE8A, ADAMTS6, RPL23, PLOD2, MTDH, HMGA2, EGFR, ZFHX3, CHD9, GOLGB1, TPT1, CNKSR3, HIF1A, CD46, CTNNB1, MON2, ZSWIM6, PRPF38B, UBE2H, HNRNPA2B1, CADM2, TPR, VPS72,
ACTG1, ASXL1, HYCC2, ERC1, KDM4C, EXOC4, FAM13A, GNAS, GSK3B, CDKAL1, ZNF217, PRKG1, NAV2, AFF4, LMAN1, RIGI, PDLIM5, RNF213, DST, RPL8, OGA, KMT2A, NKD1, CCNI, RBM25,
AFDN, PRKCA, EPB41, RAD51B, PSME4, TAX1BP1, TNKS, ANKRD17, UGCG, CD44, OSBPL8, KCNMA1, NSD3, MT2A, NPAS2, SEC31A, SF3B1, ROBO2, SPG11, PCBP2, SGIP1, MAML2, CAMKMT, PABPC1, BIRC6

Set: Gefitinib_NCI-H596
Gefitinib perturbation in NCI-H596 cell line (Tahoe Therapeutics)
